Organism: Mus musculus (genes given as human orthologs)
Source: Harmonizome dataset RummaGEO Gene Perturbation Signatures
Set type: gene perturbation
Association: gene-gene perturbation associations by differential expression of genes across RNA-seq samples from NCBI GEO
Measurement: gene expression by RNA-seq

Increased expression (1355):
AAGAB, ABCA9, ABCB1, ABCC1, ABCC3, ABCD1, ABCG2, ABHD12, ABHD17C, ABI3, ABL2, ABRACL, ACBD3, ACOD1, ACOX3, ACP2, ACP4, ACP5, ACSL5, ACTB, ACTG1, ACTR2, ACTR3, ADAM15, ADAM17,
ADAM28, ADAM30, ADAMTS14, ADAP2, ADCY7, ADGRE1, ADGRE5, ADRB2, AEBP2, AFF1, AFF4, AFP, AFTPH, AIM2, AKAP13, AKNA, ALAS1, ALOX12, ALOX5AP, AMDHD2, AMZ1, ANAPC15, ANKRD17, ANKRD33B, ANKRD44,
ANXA11, ANXA3, ANXA4, AP5B1, APBB1IP, APOBEC1, APOBEC3H, ARAP1, ARAP3, ARCN1, ARF1, ARF6, ARHGAP19, ARHGAP27, ARHGAP30, ARHGAP45, ARHGAP9, ARHGDIA, ARHGDIB, ARHGEF1, ARHGEF2, ARHGEF6, ARID3A, ARIH2, ARL11,
ARL13B, ARL4C, ARL5B, ARL5C, ARPC1B, ARPC2, ARPC3, ARPC4, ARPC5, ARRB2, ARSB, ASB10, ASTL, ATF1, ATF3, ATF4, ATF6, ATP1B4, ATP2B1, ATP6V0C, ATP6V1B2, ATP6V1C1, ATP6V1F, ATP8A2, AUP1,
AZIN1, B2M, B3GALNT1, B4GALT1, B4GALT5, BAG3, BAHD1, BAIAP2, BAIAP2L1, BANK1, BASP1, BATF, BAZ1A, BCL10, BCL2L1, BCL2L11, BCL6, BCL6B, BCOR, BEND3, BEST1, BID, BIN2, BIRC2, BLNK,
BLVRB, BMP2K, BNIP2, BRAF, BRD2, BRD4, BRI3, BRIP1, BTG1, BTG4, BTK, BZW1, C16orf54, C1orf162, C1orf54, C1QA, C1QC, C3AR1, C5AR1, C5AR2, C6orf132, C6orf62, C9orf72, CACUL1, CALHM6,
CALM2, CAMK1, CAMK1D, CAP1, CAPN3, CAPRIN1, CAPZA1, CAPZA2, CAPZB, CARD19, CASC3, CASP8, CASS4, CAST, CASZ1, CBL, CCDC134, CCDC86, CCDC88B, CCDC9, CCL2, CCL22, CCR7, CCRL2, CD101,
CD14, CD164, CD22, CD274, CD300A, CD300LB, CD33, CD34, CD37, CD40, CD44, CD48, CD5, CD53, CD68, CD80, CD84, CD86, CD9, CD93, CDC37, CDC42, CDCA4, CDK12, CDKN1A,
CDT1, CEBPA, CEBPB, CEBPG, CELF1, CENPA, CEP85, CFAP45, CFH, CFLAR, CH25H, CHD1, CHD2, CHD4, CHD7, CIROZ, CISH, CITED2, CKAP2L, CLCN7, CLEC4D, CLEC4E, CLIC1, CLINT1, CLIP2,
CLN5, CLN8, CLTA, CLTC, CMKLR1, CMTM6, CMTM7, CNDP2, CNOT1, CNPPD1, CNPY3, COL15A1, COL27A1, COLGALT1, COPS4, CORO1A, CORO1B, COTL1, CPD, CREB5, CREG1, CRIP1, CRK, CRTC2, CRYBA4,
CRYBB1, CSF1, CSF1R, CSF2RB, CSF3R, CSK, CSNK1D, CSRNP1, CSTB, CTDNEP1, CTPS2, CTSA, CTSB, CTSC, CTSD, CTSH, CTSL, CTSS, CTSZ, CTTNBP2NL, CUX1, CX3CR1, CXCL16, CXCL9, CXCR4,
CXCR5, CYB561A3, CYBA, CYFIP1, CYRIA, CYRIB, CYSLTR1, CYTH4, CYTIP, DAB2, DAGLB, DAPP1, DCLRE1C, DDI2, DDX21, DDX39A, DDX3X, DDX5, DDX6, DEF6, DENND1C, DENND2C, DENND4A, DENND4B, DEPDC7,
DEPP1, DERL1, DGKD, DIAPH2, DNAJB1, DNAJC21, DNAJC5, DNASE2, DNM2, DNMT3A, DOCK11, DOCK2, DOCK8, DOK3, DONSON, DOT1L, DSE, DTNBP1, DTX4, DUOXA1, DUSP16, DUSP2, DUSP5, DUSP7, DYRK1A,
DYRK2, DYRK4, EAF1, EBI3, EDC3, EDEM1, EEF1A1, EEF2K, EEIG2, EFHD2, EGR2, EGR3, EHBP1L1, EHD1, EHD4, EIF3A, EIF4A1, EIF4A3, EIF5, EIF5A, EIF6, ELF1, ELF2, ELF4, ELK3,
ELK4, ELL2, ELMO1, ELMO3, ELOA, EML4, EMP3, ENTPD1, ENTPD7, EPB41L2, EPHA2, EPN1, EPSTI1, ERI1, ERO1B, ERP29, ESR1, ETF1, ETS1, ETS2, ETV3, EVI2B, EVL, EWSR1, EXOC5,
EYA4, F11R, F9, FAM107B, FAM111A, FAM133B, FAM91A1, FAS, FBL, FBRS, FBXO11, FBXO40, FBXW11, FBXW4, FCER1G, FCGR1A, FCHSD2, FCRL2, FCRL6, FEM1A, FEM1C, FERMT3, FES, FGD3, FHAD1,
FHL3, FHOD1, FKBP15, FKBP5, FLCN, FMNL1, FMNL3, FNDC3A, FNDC7, FNIP1, FNIP2, FOXJ2, FOXP4, FPR1, FRRS1, FSCN1, FTL, FURIN, FUS, FXYD5, FYB1, FZR1, G3BP1, GAB2, GABARAP,
GABPB1, GADD45B, GAK, GALNT10, GALNT12, GAS2L3, GATAD2A, GBGT1, GCH1, GCNT1, GDI2, GFM2, GGA1, GGTA1, GIMAP1, GIT2, GLA, GLRX, GMEB1, GMFG, GMIP, GNA13, GNA15, GNAI3, GNG10,
GNG2, GNL3, GNPDA1, GNS, GOLM1, GP9, GPR132, GPR137B, GPR157, GPR183, GPR31, GPR34, GPR35, GPSM3, GPX1, GRAMD1A, GRB2, GRIPAP1, GRK2, GRN, GSDMD, GSE1, GTF2IRD2, GTPBP1, GTPBP4,
GUSB, GXYLT1, GZMA, H2AZ1, H3-3B, HAVCR2, HCAR2, HCLS1, HCST, HDLBP, HEATR1, HEATR5A, HECA, HERPUD1, HEXA, HEXB, HIPK3, HIVEP1, HK2, HLA-DQA1, HLX, HMGA1, HNRNPAB, HNRNPC, HNRNPF,
HNRNPK, HNRNPM, HNRNPUL1, HOXC4, HPN, HPS3, HPS4, HS6ST1, HSPA5, HVCN1, ICAM1, ICOS, ICOSLG, IER2, IER3, IER5, IFI30, IFI35, IFNAR1, IFNAR2, IFNB1, IFNGR1, IFNGR2, IFRD1, IGF1,
IGF2BP2, IGFBP4, IGSF6, IK, IKZF1, IL10, IL10RA, IL10RB, IL12RB2, IL13RA1, IL17C, IL17RA, IL1A, IL1R2, IL1RN, IL21R, IL27, IL2RG, IL4R, IL6R, ING5, INPP4B, INPP5D, INSL3, INTS12,
INTS6, IPO5, IPO7, IQGAP1, IQGAP3, IRAG2, IRAK2, IRF1, IRF4, IRF5, IRF8, IRF9, IRGC, ISYNA1, ITGA5, ITGA9, ITGAM, ITGB1, ITGB2, ITGB3, ITGB5, ITM2B, ITPKB, ITPKC, ITPRIPL2,
IWS1, JADE2, JAK1, JAK2, JDP2, JMJD1C, JMJD6, JUNB, JUND, KANSL1, KATNA1, KCNK6, KCNN4, KCTD12, KDM2B, KDM6B, KHDRBS1, KIF23, KLF10, KLF13, KLF2, KLF3, KLHL38, KLHL6, KLK8,
KMT2B, KPNA4, KRAS, KRR1, LACC1, LAG3, LAPTM5, LASP1, LAT2, LAYN, LBX1, LCP1, LCP2, LDLRAD4, LGALS9, LGMN, LIMD2, LIPC, LMNA, LONRF1, LPCAT2, LPIN2, LPXN, LRCH1, LRCH4,
LRP5, LRRC25, LRRC3, LRRC59, LRRC8D, LRRFIP1, LRRK1, LSM11, LSP1, LTC4S, LY6E, LY86, LY9, LYL1, LYN, LYSET, M6PR, MADCAM1, MADD, MAF, MAFB, MAFF, MAFG, MAFK, MALT1,
MAML1, MAN1A1, MAN1C1, MAN2B1, MANF, MAP1S, MAP2K3, MAP3K1, MAP3K14, MAP3K3, MAP3K8, MAPK14, MAPK1IP1L, MAPK6, MAPK7, MAPKAPK2, MAPKAPK3, MARCKS, MARCKSL1, MAT2A, MBNL1, MCFD2, MCL1, MCOLN2, MED11,
MED13L, MEF2A, MEF2C, MEF2D, MEFV, MEX3C, MFNG, MFSD1, MFSD12, MGAT4A, MGAT4B, MIDEAS, MIF4GD, MKNK1, MKNK2, MLLT6, MLPH, MLXIPL, MMP9, MOB1A, MOB3C, MPG, MRPS18B, MS4A14, MS4A4A,
MS4A7, MSN, MTA2, MTCL2, MTDH, MTHFS, MTMR12, MTMR14, MVP, MYADM, MYADML2, MYC, MYD88, MYH9, MYLIP, MYMK, MYO1B, MYO1C, MYO1G, MYO9B, N4BP1, N4BP2L1, NAA40, NAB2, NABP1,
NARS1, NAV3, NCF1, NCF2, NCF4, NCKAP1L, NCKAP5L, NCOA3, NDEL1, NDST2, NECAP2, NEK6, NEK7, NES, NEURL3, NFAM1, NFATC1, NFE2L2, NFKB1, NFKB2, NFKBIA, NFKBIB, NFKBID, NFKBIE, NFKBIZ,
NFYA, NGDN, NHLRC3, NINJ1, NIPA2, NKG7, NLRC5, NLRP1, NMD3, NOD1, NOP53, NPC2, NPNT, NRAS, NRBF2, NRBP1, NRP2, NRROS, NUAK1, NUAK2, NUBP1, NUCLEOLIN, NUMB, NUP153, NUP62,
NUP88, NUP98, OCSTAMP, ODC1, OLFML3, OPA3, OPHN1, ORAI1, ORAI2, OSBPL11, OSBPL8, OSTF1, OTUD1, P2RX1, P2RX4, P2RX7, P2RY12, P2RY13, P2RY6, P3H2, PABPC1, PACC1, PACS1, PACSIN2, PAG1,
PAK2, PALD1, PAPOLA, PARP14, PATL1, PCBP1, PCBP2, PCF11, PCNA, PCYT1A, PDCD1LG2, PDCD6IP, PDE1B, PDE3B, PDGFA, PDIA6, PDZK1IP1, PELI1, PEPD, PF4, PFKFB3, PFN1, PGD, PGS1, PHF23,
PHKA2, PHYHD1, PHYKPL, PI4K2A, PICALM, PIEZO1, PIK3AP1, PIK3CB, PIK3CD, PIK3CG, PIK3R5, PILRA, PIM1, PIP5K1C, PITPNA, PKIB, PKN1, PLA2G15, PLAGL2, PLAU, PLAUR, PLCG2, PLCL2, PLD1, PLD4,
PLEKHA2, PLEKHG2, PLEKHM1, PLEKHO1, PLEKHO2, PLIN2, PLOD1, PLOD3, PLXDC1, PLXDC2, PLXNA4, PLXNB2, PMAIP1, PMEPA1, PNPO, PNRC1, POGZ, POLDIP3, POLR1A, POLR1H, POLR2A, POM121C, PON3, POU2F2, PPP1R10,
PPP1R12A, PPP1R15A, PPP1R15B, PPP1R18, PPP2CA, PPP4C, PPP4R1, PPP4R2, PPP6R1, PPRC1, PRAG1, PRCP, PRELID2, PRICKLE3, PRKAB1, PRKAB2, PRKCD, PRKCH, PRKX, PRMT2IP, PROS1, PRR14, PRRC2A, PSD4, PSMB8,
PSMD8, PTAFR, PTBP1, PTBP3, PTCHD1, PTGS1, PTGS2, PTP4A2, PTP4A3, PTPN1, PTPN18, PTPRC, PTPRE, PTPRJ, PTPRO, PUS1, PWWP2B, PXN, QRICH1, RAB11FIP1, RAB11FIP5, RAB19, RAB1A, RAB20, RAB32,
RAB3IL1, RAB43, RAB8B, RABGEF1, RAC1, RAC2, RACK1, RAD54L2, RALB, RAP1B, RAPGEF2, RAPGEF5, RAPH1, RARS1, RASA4, RASGEF1B, RASGRP3, RASSF4, RASSF5, RBBP8, RBM25, RBM3, RBM38, RBM47, RBPJ,
RC3H1, RCBTB2, RCSD1, REL, RELA, RELB, RENBP, REST, RGL1, RGS10, RGS2, RHBDF2, RHOB, RHOH, RILPL2, RINL, RIPK1, RIPK3, RLIM, RMC1, RNASE4, RNASEL, RNF111, RNF114, RNF144B,
RNF180, RNF185, RNF19B, RNF2, RNF216, RNF31, RNH1, ROGDI, RPL10, RPL10A, RPL17, RPL18, RPL18A, RPL19, RPL23, RPL27A, RPL3, RPL32, RPL35A, RPL37A, RPL6, RPL7A, RPL7L1, RPLP1, RPLP2,
RPS10, RPS11, RPS13, RPS15A, RPS16, RPS20, RPS23, RPS27A, RPS28, RPS29, RPS6, RPS6KA1, RPS9, RPTOR, RRAD, RRAGC, RRBP1, RRP12, RTN4RL1, RUBCNL, RUNX1, RXRA, S100A11, S1PR2, SACK1G,
SALL1, SAMD4B, SAMHD1, SASH3, SAV1, SBNO2, SCAMP2, SCN1B, SCPEP1, SDAD1, SDCBP, SDK1, SEC24A, SEC24C, SEC31A, SELENOP, SELPLG, SEMA4D, SENP2, SERINC3, SERTAD1, SF1, SF3A2, SF3B3, SFMBT1,
SFPQ, SFT2D1, SGPL1, SH2B2, SH2B3, SH3BGRL3, SH3BP1, SH3BP2, SH3TC1, SHISA5, SIK2, SIN3A, SIPA1, SIPA1L2, SIRPA, SKAP2, SKI, SKIL, SLAMF8, SLC10A3, SLC11A2, SLC12A6, SLC15A4, SLC16A10, SLC16A6,
SLC23A2, SLC25A25, SLC26A2, SLC29A3, SLC2A5, SLC31A2, SLC35B2, SLC35D3, SLC38A10, SLC38A12, SLC40A1, SLC4A7, SLC7A1, SLC7A7, SLC7A8, SLC9A8, SLC9A9, SLCO2B1, SLF2, SLMAP, SMAD1, SMAD3, SMAP2, SMARCE1, SMCR8,
SMG1, SMS, SNAP29, SNRPB, SNX17, SNX18, SNX20, SNX5, SOCS3, SOWAHC, SOX15, SP100, SP2, SPATA13, SPECC1L, SPG21, SPI1, SPPL2A, SPTY2D1, SQSTM1, SRCAP, SRGAP2, SRGN, SRSF2, SRSF3,
SRSF5, SRSF7, SRSF9, SRXN1, SSH2, ST3GAL1, ST3GAL5, ST3GAL6, STAB1, STAP1, STARD3, STARD8, STARD9, STAT3, STAT5A, STAT6, STING1, STK10, STK11IP, STK24, STK4, STK40, STX11, STXBP3, STYXL2,
SUCO, SUN2, SURF4, SUSD3, SUSD6, SWAP70, SYK, SYNCRIP, SYNGR2, TAB2, TACC1, TAF1D, TAGAP, TAGLN2, TAL1, TANC2, TAP1, TATDN2, TBC1D1, TBC1D16, TBC1D20, TBC1D22A, TBC1D2B, TBC1D8, TBC1D8B,
TBC1D9, TBPL1, TBXAS1, TCERG1, TCIRG1, TCN2, TCOF1, TEC, TENT5C, TEP1, TES, TESK1, TET3, TFE3, TFEB, TFEC, TGFB1, TGFBI, TGFBR1, TGFBR2, TGIF1, TGM2, TICAM1, TICAM2, TIFAB,
TIPE2, TLN1, TLR4, TLR5, TM6SF1, TMEM119, TMEM120A, TMEM132A, TMEM179B, TMEM200B, TMEM221, TMEM273, TMEM64, TMEM72, TMEM88, TMOD3, TMSB4X, TMX4, TNFAIP2, TNFAIP3, TNFAIP8, TNFRSF11A, TNFRSF12A, TNFRSF14, TNFRSF1A,
TNFRSF1B, TNFRSF21, TNFRSF8, TNFRSF9, TNFSF10, TNFSF14, TNIP1, TNNI2, TNPO3, TNS3, TOB2, TOP1, TOR1AIP1, TOX4, TP53, TP53I11, TPD52, TPM3, TPM4, TPP2, TRA2B, TRAF2, TRAF3, TRAF3IP3, TRAF5,
TRAF6, TRAFD1, TREM2, TREML2, TREX1, TRIB1, TRIB3, TRIM27, TRIM47, TRIO, TRPM4, TRPV2, TSPAN13, TTC28, TTC39B, TTC7A, TTPAL, TUBA1B, TUBA1C, TUBB6, TUFT1, TUT7, TWF2, TXNRD1, TYK2,
U2AF2, UAP1L1, UBALD2, UBASH3B, UBE2A, UBE2D3, UBE2F, UBE2H, UBE2I, UBE2J1, UBE2Z, UBN1, UBTD1, UCP2, UGCG, UNC93B1, UPF1, UPK1B, USP12, USP16, USP8, UTP3, VAMP3, VAMP8, VASP,
VAV1, VAV2, VMP1, VPS18, VPS26A, VPS37B, VRK1, VSIR, WAPL, WAS, WASF2, WDFY2, WDR1, WDR26, WHRN, WIPF1, WNK1, WTAP, XBP1, YTHDF2, YWHAG, YWHAH, YWHAZ, ZBTB17, ZBTB32,
ZBTB34, ZBTB46, ZBTB7A, ZC3H12A, ZC3H12C, ZC3H7A, ZC3HAV1, ZC3HC1, ZDHHC5, ZEB2, ZFHX3, ZFP36, ZFP36L1, ZFX, ZMIZ1, ZMYND15, ZNF221, ZNF263, ZNF384, ZNF451, ZNF496, ZNF516, ZNF592, ZNF622, ZNF710,
ZNF746, ZNRF2, ZRSR2, ZSWIM4, ZYX

Decreased expression (1208):
AAK1, AAMDC, AASS, ABAT, ABCA5, ABCB9, ABCD2, ABCG4, ABHD3, ABHD4, ABR, ACAA2, ACACA, ACACB, ACAP3, ACBD5, ACO1, ACO2, ACOT11, ACOX1, ACSBG1, ACSF2, ACSL3, ACSL6, ACSS2,
ACTR3B, ADAM23, ADAMTS9, ADCY2, ADCYAP1R1, ADD1, ADD3, ADGRB1, ADGRB2, ADGRB3, ADGRL1, ADGRL3, ADHFE1, ADI1, ADK, ADORA1, AFDN, AGGF1, AGL, AGPAT3, AGPAT5, AGT, AGTPBP1, AHCYL1, AHDC1,
AHI1, AIFM3, AJM1, AK3, AK4, AKAP11, AKAP6, AKAP7, AKT2, AKT3, AKTIP, ALCAM, ALDH5A1, ALDH6A1, ALDH7A1, ALDH9A1, ALDOC, ALG2, ALMS1, AMER2, AMIGO1, AMOT, AMPD3, ANAPC2, ANK2,
ANKH, ANKRD28, ANKRD40, ANKZF1, AOX1, APLP2, APOC3, APOE, APOO, APPL2, AQP4, ARAP2, ARHGAP21, ARHGAP26, ARHGAP35, ARHGAP42, ARHGAP5, ARHGEF12, ARHGEF17, ARHGEF19, ARHGEF26, ARHGEF4, ARHGEF9, ARL2BP, ARL6,
ARMCX1, ARNT2, ARRB1, ARRDC3, ASAP2, ASIC1, ASPG, ASRGL1, ASS1, ASTN1, ASTN2, ATAD1, ATG9A, ATL2, ATOH8, ATOSA, ATP11A, ATP13A4, ATP1B1, ATP1B2, ATP2A2, ATP2B2, ATP5MC3, ATP6V0E2, ATRN,
AUTS2, AXL, B3GALT1, B3GALT5, B3GLCT, BAALC, BAMBI, BBLN, BBOX1, BBS2, BCAN, BCAR3, BCAS1, BCL2L2, BCR, BHLHE40, BLTP2, BMP7, BMPR1A, BMPR1B, BPGM, BRINP3, BTBD1, BTBD17, BTBD3,
BTD, C12orf60, C1orf122, C1orf198, C1QTNF5, C22orf15, C2CD5, C2orf69, C3orf80, CA2, CA5B, CA8, CACHD1, CACNG7, CADM1, CADM2, CALM1, CAMK2G, CAMK2N1, CAMTA1, CAP2, CAPN2, CARMIL1, CARMIL3, CASKIN1,
CASKIN2, CAVIN3, CBS, CBX5, CC2D2A, CCDC13, CCDC141, CCDC18, CCDC190, CCDC85A, CCDC87, CCDC88C, CCN1, CCSER2, CD47, CD99L2, CDC37L1, CDC42BPA, CDC42EP4, CDH10, CDH11, CDH19, CDH2, CDH20, CDH4,
CDKN1B, CDON, CDS2, CECR2, CELSR1, CELSR2, CERS1, CERS4, CFAP36, CHCHD10, CHCHD3, CHIC1, CHN1, CHRDL1, CHST10, CHST2, CIBAR1, CIPC, CISD1, CKAP5, CKB, CLASP1, CLASP2, CLCN3, CLDN10,
CLDN12, CLIP3, CLMN, CLPB, CLU, CMTM5, CNN3, CNTFR, CNTN1, COL5A2, COL5A3, COLGALT2, COLQ, CORO2B, CPE, CPLX2, CPNE2, CPT2, CREBL2, CROT, CRY2, CS, CSDC2, CSGALNACT1, CSPG5,
CSRP1, CTDSP2, CTDSPL, CTHRC1, CTIF, CTNNA2, CTNND2, CTSO, CTXND1, CXXC4, CYB5B, CYP46A1, CYP51A1, CYP7B1, CYSTM1, DAAM1, DAAM2, DAB1, DAG1, DBI, DBN1, DBNDD2, DBP, DBT, DBX2,
DCAF11, DCHS1, DCLK1, DCLK2, DDAH1, DDHD1, DDIT4L, DECR1, DENND11, DENND4C, DGKB, DHCR24, DHCR7, DHRS1, DHTKD1, DIP2A, DIPK1C, DISP3, DKK3, DLAT, DLC1, DLG4, DLG5, DLGAP1, DMD,
DMPK, DMTF1, DMWD, DNAAF9, DNAI2, DNER, DOCK1, DOP1B, DPF3, DPY19L3, DRC8, DRP2, DTNA, DTX1, DYNC1LI2, DYNC2H1, DYNC2I1, DZANK1, ECHDC1, ECHDC2, ECI1, ECI2, EDA, EDA2R, EDNRB,
EFEMP1, EFR3B, EFS, EGFR, EGLN1, ELMO2, ELOVL2, ELOVL5, ELOVL6, EMC3, EMC8, EMP2, ENAH, ENDOG, ENHO, ENPP5, ENTPD5, ENTREP1, EPAS1, EPB41L5, EPDR1, EPHA4, EPHA5, EPHB1, EPHX2,
EPS15, EPS8, ERC1, ERG28, EYA1, EZR, FAABTP, FABP5, FABP7, FADS1, FADS2, FAH, FAM120C, FAM131B, FAM13C, FAM163A, FAM168A, FAM171A1, FAM171B, FAM181B, FAM184A, FAM184B, FAM20A, FAM216A, FAM228B,
FAM234B, FARP1, FASN, FAT1, FAT4, FAXC, FBLN1, FBXO2, FBXO21, FBXO32, FDFT1, FDPS, FERMT2, FGD6, FGF1, FGF12, FGFR1, FGFR3, FGFRL1, FH, FHL1, FJX1, FKBP10, FKBP9, FLOT2,
FLRT1, FMC1, FMN2, FMNL2, FMO1, FNBP1, FOLH1, FOS, FOXG1, FOXR2, FPGT, FREM2, FRMPD1, FRRS1L, FSD1L, FUOM, FUT8, FYN, FZD1, FZD3, FZD9, GABBR1, GABBR2, GABRA4, GABRB1,
GABRG1, GADD45G, GALNT16, GAMT, GAN, GAPDH, GAREM2, GASK1A, GATAD1, GCA, GCK, GCLM, GCSH, GDF10, GDF11, GDI1, GFAP, GFRA1, GHRL, GJA1, GJB6, GLDC, GLI1, GLI3, GLO1,
GLRB, GLRX2, GLUD1, GLUL, GNA11, GNAO1, GNG12, GNPTAB, GPAM, GPATCH1, GPC4, GPC6, GPD2, GPHN, GPLD1, GPM6A, GPM6B, GPR137C, GPR146, GPR161, GPR19, GPR37, GPR37L1, GPRASP3, GPRC5B,
GPT, GPT2, GRAMD1B, GRAMD2B, GRID2, GRIK5, GRIN2C, GRIN3A, GRK3, GRM3, GSG1L, GSTK1, GTF2I, GUCY1A1, GYG1, GYS1, HACD2, HACD3, HADH, HADHB, HAPLN1, HAPLN3, HDHD2, HDHD5, HECTD4,
HEPACAM, HEPH, HEY1, HGF, HHATL, HIBADH, HIP1, HIPK2, HK1, HLF, HMGCR, HMGCS1, HMGCS2, HMGN3, HMGN5, HNRNPH3, HOPX, HPX, HR, HS2ST1, HSD11B1, HSD17B12, HSDL2, HSPA2, HSPA4L,
HTRA1, HUNK, ID1, ID3, ID4, IDH1, IDH3B, IDI1, IFT57, IFT80, IFTAP, IGDCC4, IGFBP2, IGFBP5, IGSF1, IGSF11, IKBIP, IL18, ILDR2, INHBB, INSIG1, INSR, IQSEC1, ISCA2, ITGA7,
ITGB8, ITIH3, ITIH5, ITSN1, IVD, JAM2, JMY, KALRN, KAT6B, KATNAL1, KBTBD11, KCNA2, KCNJ10, KCNJ16, KCNK1, KCNK10, KCNK2, KCNN3, KCNQ3, KCTD1, KCTD5, KDM4C, KIAA1614, KIAA2012, KIDINS220,
KIF1A, KIF1B, KIF1C, KIF21A, KIF3A, KIF5A, KIF5C, KIFAP3, KIFBP, KIRREL3, KLF12, KLHDC7A, KLHL13, KLHL22, KLHL26, KLHL5, KY, L2HGDH, LAMA2, LAMC1, LAP3, LAPTM4B, LCAT, LDLR, LDLRAD3,
LGALS12, LGALSL, LGI1, LGR4, LGR6, LHX2, LIMCH1, LIMK2, LIX1, LLGL1, LMCD1, LRIG1, LRP1B, LRP4, LRP8, LRRC2, LRRC4, LRRC4B, LRRC58, LRRTM2, LRTM2, LSAMP, LSS, LTBP3, LUZP2,
LXN, LYNX1, LYPD6, MACROD2, MAGI3, MANEA, MAOA, MAOB, MAP2, MAP2K6, MAP2K7, MAPK10, MAPK4, MAPK8IP3, MAPT, MARCHF6, MARK1, MARS2, MASP1, MAST4, MBD2, MBOAT2, MBP, MCC, MCCC1,
MCCC2, MDGA2, MDH1, ME1, MECP2, MEGF10, MEGF9, MEIS1, MEIS2, MFAP3L, MFF, MFGE8, MFN1, MGLL, MGST1, MICAL2, MID1IP1, MINDY1, MINDY2, MLC1, MLF2, MMD2, MMGT1, MMUT, MOBP,
MORN4, MPDZ, MPPED2, MPV17L, MPV17L2, MRAS, MRO, MROH7, MRPS35, MSANTD3, MSI1, MSI2, MSMO1, MT3, MTHFD1, MTMR9, MTNR1B, MTOR, MTSS2, MTX3, MVD, MVK, MYH15, MYH7B, MYO10,
MYO6, MYORG, NAAA, NACC2, NADK2, NAP1L5, NAPB, NBR1, NCAM1, NCAM2, NCAN, NCKAP1, NCKAP5, NCOA1, NDRG2, NDRG4, NDUFA10, NDUFA12, NDUFA13, NDUFS2, NDUFS5, NDUFV1, NEBL, NECTIN3, NEDD4,
NEDD9, NEGR1, NEO1, NEUROG1, NFIA, NFIB, NFIX, NGEF, NHERF1, NHLRC1, NHSL1, NIM1K, NINJ2, NIPA1, NIPSNAP2, NKAIN4, NLGN1, NLGN3, NNAT, NPAS2, NPAS3, NPDC1, NPHP3, NPR2, NR1D1,
NR2E1, NR3C2, NRBP2, NRCAM, NRXN1, NRXN2, NSDHL, NT5C3A, NTM, NTRK2, NTSR2, NUDT19, NUDT3, NWD1, NYNRIN, OCRL, OGDHL, OLFML1, OLIG2, OMG, OSBPL2, OXCT1, P4HTM, PABPC5, PACSIN3,
PAK1IP1, PALM, PAMR1, PANK1, PAPSS2, PAQR4, PAQR7, PAQR8, PAQR9, PARD3, PARVA, PAX6, PBX1, PBXIP1, PC, PCBP4, PCDH1, PCDH10, PCDH17, PCDH20, PCDH7, PCDH9, PCDHB14, PCDHGC3, PCDHGC5,
PCLO, PCSK1N, PCSK6, PCYT1B, PDCD4, PDE8B, PDGFRB, PDHA1, PDK2, PDK4, PDPN, PEX11A, PFKM, PFKP, PFN2, PGAM1, PGK1, PGM1, PGP, PHACTR1, PHACTR3, PHF20, PHGDH, PHKB, PHKG1,
PHKG2, PHLPP1, PHYH, PHYHIPL, PI4KA, PIERCE1, PIGQ, PIGS, PIGT, PIK3CA, PIK3IP1, PIK3R3, PINK1, PIP4P2, PITPNM2, PKD1, PKNOX2, PKP4, PLA2G7, PLAAT3, PLCD4, PLCH1, PLEKHA7, PLEKHB1, PLEKHG1,
PLPP3, PLPP7, PLS3, PLXNA3, PLXNB1, PMM1, PNMA8B, POLR3H, PORCN, POU3F2, POU3F3, POU3F4, PPARGC1A, PPIL6, PPM1B, PPM1K, PPP1R3C, PPP1R3G, PPP2R3A, PPP3R2, PRAF2, PRDM16, PRDM5, PRDX2, PRDX5,
PRELP, PREPL, PREX2, PRICKLE2, PRKD1, PRNP, PROB1, PRODH, PRR18, PRRX1, PRSS50, PRXL2A, PSAT1, PSD3, PSIP1, PSPH, PTAR1, PTCH1, PTK2, PTN, PTOV1, PTPN13, PTPN4, PTPRF, PTPRS,
PTPRT, PTPRZ1, PTX3, PXDN, PYGB, PYGM, PYGO1, QKI, RAB11FIP2, RAB11FIP4, RAB13, RAB23, RAB33B, RABEP1, RABGAP1L, RAMP1, RAP1GAP, RAPGEF3, RAPGEF4, RASA2, RBBP9, RCAN2, RCBTB1, RCN2, RDH11,
RFC1, RFTN2, RFX3, RFX4, RGCC, RGMA, RGS20, RGS6, RGS7, RHOBTB3, RHOU, RIMKLA, RIMKLB, RIMS2, RNASE1, RNASE13, RND2, RNF144A, RO60, ROBO1, ROBO2, RORA, RORB, RPE65, RPP14,
RPS6KA6, RTN3, RTP1, RUFY2, RYK, S100A16, S100B, S1PR1, SACS, SALL2, SAMD5, SARDH, SASH1, SC5D, SCCPDH, SCG3, SCRG1, SCRN2, SDC2, SDHA, SDSL, SEMA6D, SEPTIN5, SERINC1, SESN3,
SESTD1, SETBP1, SETD7, SFRP1, SFXN1, SFXN5, SGCB, SGIP1, SGO2, SHC3, SHISA4, SHISA9, SHROOM2, SIK3, SKIDA1, SLC13A3, SLC13A5, SLC14A1, SLC15A2, SLC1A3, SLC1A4, SLC20A2, SLC22A17, SLC22A23, SLC25A12,
SLC25A18, SLC25A23, SLC25A3, SLC25A34, SLC25A35, SLC25A4, SLC27A1, SLC2A10, SLC35A5, SLC38A3, SLC39A12, SLC41A1, SLC41A2, SLC48A1, SLC4A4, SLC4A8, SLC6A1, SLC6A11, SLC6A9, SLC7A10, SLC7A11, SLC7A2, SLCO1C1, SLITRK2, SMAD5,
SMARCD3, SMIM45, SMOC1, SMPD1, SMPD2, SMPDL3A, SNX14, SOD3, SORBS1, SORBS3, SORCS2, SORL1, SOX11, SOX12, SOX5, SOX6, SOX8, SPARCL1, SPATA3, SPIRE1, SPON1, SPRY2, SPRY4, SPTBN1, SQLE,
SREBF2, SRGAP3, SRR, SS18L2, ST3GAL4, ST6GALNAC5, ST8SIA5, STARD13, STARD4, STARD7, STK25, STOX2, STRBP, STT3B, STX1B, STXBP6, SUN1, SUOX, SVIP, SYBU, SYNE1, SYT11, TAF7L, TAF9B, TAFA5,
TAGLN3, TBCEL, TCAF1, TCF7L2, TEAD1, TECPR2, TECR, TEKT1, TEKT4, TENM3, TET1, TEX9, TFCP2L1, TFDP2, TFRC, TGFB2, TGFB3, THAP12, THEM4, THRA, THRSP, THY1, TIMP3, TIMP4, TJP1,
TLCD1, TLCD4, TLR3, TMCC1, TMEM100, TMEM106B, TMEM125, TMEM129, TMEM18, TMEM223, TMEM229A, TMEM254, TMEM35A, TMEM38A, TMEM62, TMEM63B, TMEM9, TMIE, TMOD2, TMX2, TNC, TNFRSF19, TNIK, TNRC6A, TOGARAM2,
TOM1L2, TOP2B, TOX2, TP53BP2, TPI1, TPRG1L, TPRKB, TRAK1, TRIL, TRIM37, TRIM62, TRIM9, TRMT9B, TRPC1, TRPC5, TRPS1, TSC22D1, TSC22D4, TSHR, TSPAN12, TSPAN15, TSPAN3, TSPAN5, TSPAN7, TST,
TTC21B, TTC3, TTLL8, TTYH1, TTYH3, TUBB2A, TUBB4B, TWSG1, TXNDC16, UBLCP1, UCP3, UGP2, UNC13C, UNC5C, USP32, USP46, USP54, VAMP2, VANGL2, VCL, VDAC1, VEGFA, VLDLR, VNN1, VPS26B,
VWA1, VWA8, WASF3, WDR47, WDR93, WFS1, WNK2, WSCD1, WWC1, WWTR1, XPR1, XYLT1, YAP1, ZBTB20, ZBTB38, ZBTB41, ZCCHC18, ZCCHC24, ZDHHC17, ZFHX2, ZFPM2, ZFYVE21, ZHX3, ZMAT3, ZNF106,
ZNF219, ZNF354C, ZNF423, ZNF446, ZNF462, ZNF521, ZNF664, ZYG11B

Set: GSE210580_4_v_1_rag2_mouse
astrocyte control pair cerebral cortex rag2 sex male vs microglia ko pair cerebral cortex rag2 / sex female (RummaGEO, )
Study: GSE210580
Link: https://rummageo.com/term-search?q=GSE210580
